Organism: Homo sapiens
Source: Harmonizome dataset Carcinogenome Chemical Perturbation Carcinogenicity Signatures
Set type: small molecule perturbation
Association: gene-small molecule perturbation associations by differential expression of gene following small molecule perturbation
Measurement: gene expression by L1000 assay

Increased expression (23):
MLLT11 INPP4B PRR15L GNAI1 CHN1 DYRK3 SFTPB CYCS GPER1 TIAM1 TGFBR2 VGLL4 SIRT3 TLR4 NPAT NMU ZAP70 FOS PCOLCE LY9 IKZF1 CCL18 WDTC1

Decreased expression (25):
- CCDC86 (coiled-coil domain containing 86)
- IARS2 (isoleucyl-tRNA synthetase 2, mitochondrial)
- DNM1L (dynamin 1L)
- NRIP1 (nuclear receptor interacting protein 1)
- SLC25A13 (solute carrier family 25 member 13)
- CCNB2 (cyclin B2)
- TLCD3A (TLC domain containing 3A)
- FASTKD5 (FASTK mitochondrial RNA regulator 5)
- DNAJB6 (DnaJ heat shock protein family (Hsp40) member B6)
- INSIG1 (insulin induced gene 1)
- ALDH1A1 (aldehyde dehydrogenase 1 family member A1)
- PRPF4 (pre-mRNA splicing tri-snRNP complex factor PRPF4)
- OXA1L (OXA1L mitochondrial inner membrane insertase)
- RRP12 (ribosomal RNA processing 12 homolog)
- RNF167 (ring finger protein 167)
- MAP7 (microtubule associated protein 7)
- FHL2 (four and a half LIM domains 2)
- SNX11 (sorting nexin 11)
- LRPAP1 (LDL receptor related protein associated protein 1)
- TMEM165 (transmembrane protein 165)
- ETS1 (ETS proto-oncogene 1, transcription factor)
- VPS37C (VPS37C subunit of ESCRT-I)
- WASHC4 (WASH complex subunit 4)
- TSPAN12 (tetraspanin 12)
- CTBP2 (C-terminal binding protein 2)

Set: CRCGN008_HEPG2_24H:E17
diphenyl-p-phenylenediamine 2.49 um perturbation at 24 h in HEPG2 (Carcinogenome)
